Organism: Homo sapiens
Source: Harmonizome dataset Tahoe Therapeutics Tahoe 100M Perturbation Atlas
Set type: drug perturbation
Association: gene-drug perturbation associations by differential expression of gene following drug perturbation
Measurement: gene expression by RNA-seq

Increased expression (100):
EEF2, FAT1, LOC112694756, SRRM2, RPL3, THSD4, MSI2, FLNB, HNRNPA1, PRELID2, EPHA2, MDM2, RNF213, HDLBP, EIF4H, SLC25A6, MYH9, CEMIP, ASS1, MPRIP, MLEC, RPL13A, EIF4B, NCOR2, HSPA8,
HSP90AB1, BACE2, RAD51B, RFX3, EEF1A1, AFDN, CSTPP1, AGAP1, GMDS, SF3B1, ACTN4, GNPDA1, ANXA11, TNIP1, KDM4B, PLEC, SND1, MAML2, TNRC18, NOS1AP, MYOF, UGT1A6, BTBD9, MGAT5, TINAGL1,
HLA-C, PYGB, PAG1, ITGB4, RACK1, GFPT1, NFIA, DENND1A, CTBP2, FTH1, WARS1, LMNA, RPS4X, CTNNA1, SMAD3, HERPUD1, SEC31A, PTPRK, PTEN, SSBP3, LAMB3, CYP2S1, ANXA2, TBC1D8, SORL1,
LPP, SLC7A5, PCBP2, ARHGAP26, DNM2, RBPJ, NDRG1, SLC35A3, DYNC1H1, KIAA1671, MON2, TLN2, SURF4, DYNC2I1, ACTG1, EXOC4, DDX60, GRB10, SDHA, YBX1, GSE1, UBR4, ETNK1, OGT, CDK19

Decreased expression (100):
GAPDH, TPT1, LMO7, RPS6, ITGA2, CD55, MYO1E, PTMA, RPS2, EPS8, AREG, ITPRID2, RPLP2, RPLP1, RPS27A, NPM1, RPS23, RPS25, RPS8, SLC12A2, RPL26, DSG2, RPS24, SERPINB1, FRMD5,
RPS29, HSP90AA1, EZR, NAP1L1, RPS12, RPL9, HLA-B, RPL36A, ZSWIM6, ATP2B1, RPL28, RPL32, RPS13, S100A10, RPL38, HSP90B1, RPS15, RPL37A, RIGI, MUC13, RIMKLB, IFI6, TAF1D, FBXO11, RPS6KA5,
RPL31, CEACAM5, RPL7A, ASPH, CALM2, RPS16, RPL8, RPL19, PKM, IER3, RPS19, SP100, JMJD1C, PRSS3, KLF5, DNAJA1, RPS11, SLC7A11, SETD5, EIF2AK2, CCNI, UBC, FUS, GPBP1, RAB7A,
EIF5B, CHCHD2, RNF145, UGCG, LOC102724023, NKTR, YWHAB, EREG, PARP14, RAP1B, GCC2, XAF1, CD2AP, NAMPT, PLAUR, ERC2, VCL, RPL15, KCNK1, PERP, LAMA4, RAB10, TNFRSF21, PNRC1, RPS5

Set: Phenytoin (sodium)_LoVo
Phenytoin (sodium) perturbation in LoVo cell line (Tahoe Therapeutics)
